Organism: Homo sapiens
Source: Enrichr library LINCS L1000 CRISPR KO Consensus Sigs
Set type: genes differentially expressed after knockdown, knockout, mutation or overexpression of the named gene
Resource: https://maayanlab.cloud/sigcom-lincs/#/Download

Up-regulated or higher (242):
ABAT ADAM9 ADAMTS5 ADIRF AHR AKAP12 AKR1C2 AKR1C3 AKR7A2 ALCAM AMIGO2 ANKRD12 ANXA1 ANXA4 AOC1 APOD AREG ATF3 ATP5F1E BAG2 BAG3 BCAS1 BCL3 BIK BLNK
BTG1 CALB1 CCL20 CCL21 CCN1 CCN2 CCNG2 CDKN1A CHP1 CLDN3 CLDN4 CLEC3B COX7A1 CRYAB CTBS CTNND1 CTSD CTSH CXCL13 CXCL3 CXCL8 CYBA DCN DHRS2 DKK1
DLC1 DNAJB9 DNAJC12 DNAJC6 DST DUSP10 DUSP5 EFNA1 EFNB2 ELF1 EMP1 ERMP1 ETNK1 FAR2 FAS FCGBP FDX1 FEZ1 FEZ2 FOSL2 FTH1 FUCA1 G0S2 GADD45A GALC
GALNT1 GALNT3 GEM GLOD4 GNAS GPNMB GPR137B GPRC5A GPX2 GPX3 HBEGF HMGA1 HMOX1 HNMT HOMER1 HTRA1 ICAM2 ID1 IER5 IFI27 IFI6 IFIT1 IGFBP4 INAVA INPP4B
IPO13 IRS1 ISG15 ITGAV ITGB4 ITM2C JAG1 JCHAIN JMJD1C JMJD6 JUP KCNJ16 KLF4 KLHL24 KRT19 KRT7 LAMC2 LAMTOR3 LCN2 LIMK2 LMNA LSM5 LXN MAF MAFF
MAGEA3 MAGEA6 MAOA MAP1LC3B MITF MLF1 MMP7 MOB4 MT1E MT1F MT1H MT1M MT1X MXRA7 NAMPT NCAN NEBL NEDD9 NEU1 NID2 NOTCH1 NPC2 NRCAM NT5E OLFM4
OSR2 PALLD PDGFC PENK PFDN2 PHLDA2 PHYH PICALM PLAAT3 PLIN2 PLSCR1 PPARG PPCS PPP3CA PROM1 PRSS3 PTGER4 PTK2B PTP4A1 PTX3 PUF60 PXDC1 QSOX1 QTMAN RAB5A
RALA RAMP1 RARRES1 RELB REV3L REXO2 RIPK2 RLF RND3 RNF103 RNF19B RPS27L RRAGC RRAGD RRAS RTN2 S100A11 S100A14 S100P SAT1 SATB2 SC5D SCG5 SCPEP1 SCUBE2
SEMA5A SERPINB5 SERPINE1 SH3YL1 SIK1 SLC16A4 SLC19A2 SLC2A10 SLC39A4 SMAD7 SMURF2 SNAI2 SOX4 SOX9 SPINK1 SPOCK1 SPON2 SRPX ST18 STAMBP TAX1BP3 TBX3 TGFA TIPARP TM9SF3
TMEM176B TNFAIP3 TNFRSF10B TNFSF9 TPST1 TPST2 TRIM8 TSC22D2 TUFT1 VAMP8 VCAM1 WASL WTAP YBX1 ZBTB10 ZMAT3 ZPR1

Down-regulated or lower (244):
ABCC4, ACADM, ADAM28, ADM, AHSG, AIDA, AIM2, AK4, AKT1, ALB, ALDH3B2, ANP32A, APOA1, APOA2, APOB, APOBEC3A, APOC3, APOH, AQP3, AQP5, ASF1B, ASH2L, ASPM, ATAD2, ATP1A1,
ATXN7L3B, AURKB, BEX3, BIRC5, CA2, CA9, CACNA2D2, CALD1, CARHSP1, CASP2, CBS, CBX1, CCNA2, CCNF, CCT5, CD1D, CDC45, CDC6, CDCA3, CDK2, CENPF, CEP55, CGA, CHEK1, CIT,
CLU, COL11A1, COL1A2, COL4A5, CPOX, CXCL14, DAPK1, DDX11, DHCR24, DHFR, DLGAP5, DMD, DNAJA3, DNMT3A, DNMT3B, DTL, EEF1A2, EIF2AK1, EIF4EBP1, EML4, ENO1, ENO2, ESPL1, EVL, EXO1,
FANCA, FANCG, FANCL, FASN, FEN1, FGFR3, FGG, FOXM1, FTO, GAL, GALNT6, GIMAP4, GINS3, GNAQ, GOT2, GPC3, GSTA1, GTSE1, HACD3, HLF, HMGB1, HMGB2, HMMR, HNRNPA3, HNRNPAB,
HNRNPH1, HNRNPU, HP, HYOU1, IDE, IFI16, IFRD2, INSIG1, IPO9, ITIH2, ITSN1, KCTD3, KIF11, KIF15, KIF18A, KIF18B, KIF1B, KIF20A, KIF23, KIF4A, KIF5C, KNTC1, KPNB1, LIG1, LMNB1,
LOX, MCCC2, MCM10, MCM2, MCM3, MCM5, MEIS1, MELK, MLEC, MUC16, MYBL2, NAP1L4, NCAPD2, NCAPD3, NCAPG2, NCAPH, NEIL3, NELL2, NHERF1, NQO2, NRGN, NSD2, NTS, NUCKS1, NUDT21,
NUP160, NUSAP1, NVL, OAZ1, OIP5, OLFM1, ORC1, ORM1, P4HB, PAFAH1B3, PBX3, PCK2, PDZK1, PDZK1IP1, PER3, PFAS, PGAM1, PGD, PI3, POLD1, POLE2, PRC1, PRDX2, PRF1, PRIM2,
PRKACA, PRKD3, PSAT1, PSIP1, PSMC3, PSPH, PSRC1, PTGS1, PTH2R, PTK2, PTPRZ1, PXDN, RAD51AP1, RAD54L, RBM38, RBM6, RET, RHOA, RMI1, RNASEH2A, RPL10, RRM2, SCGB1D2, SDC2, SERPINA1,
SERPINC1, SET, SF3B3, SHMT2, SIRT3, SKA1, SLC16A1, SLC22A4, SLC2A4RG, SLC6A8, SNRPA, SNRPB, SPAG5, SPC25, SPDL1, SPINK5, SPRR1A, SRM, SRSF1, ST3GAL6, ST6GALNAC5, SUV39H1, SYBU, SYNGR3, TACC3,
TAGLN, TF, TFDP1, TIMELESS, TK1, TLR2, TMSB15A, TOP2A, TPI1, TRIM14, TRMT5, TROAP, TTK, UNG, USP7, WT1, XPO7, ZFAND5, ZMYM3

Gene list: RRP9
